Set: Epigenomic Tgf-Beta Nmumg Chromrna-Seq GSE140550 1
Species: Mus musculus
Database: Enrichr library RNAseq Automatic GEO Signatures Mouse
Study: GSE140550
Set type: genes differentially expressed between conditions of a GEO RNA-seq study

Up-regulated or higher (250):
Dtx4, Apbb2, Lamb3, Aff1, Cald1, Apol9b, Sned1, Nfatc2, Slc44a1, Rap1gap2, Sh3pxd2b, Nrp2, Zfp451, Myo10, Il34, Tbc1d1, Kdm1a, Tnpo1, Adam8, Hr, Micall1, Fosl2, Ccn2, Plekha2, Mims1,
Mroh3, Tspan7, Tiam2, Dusp2, Arid3a, Atosb, Trio, Kansl3, Skil, Cnnm4, Mims2, Lhfpl2, Epb41l2, Ykt6, Fgd6, Micall2, Slc18a2, Cyb561a3, Rasal2, Mst1r, Adamts6, B4galt1, Gosr2, Acsbg1, Rif1,
Hip1, Phldb3, Pde7a, Nrip1, Pdgfa, Map6, Dnmt3a, Adgra1, Tnnt2, Ccn4, Gpr17, Bmp1, Klhdc8a, Hyal1, Hk2, Rab31, Plod2, Sema4c, Lrrk1, Nuak2, Ptprn, Bhlhe40, Ctla2a, Zeb1, Gjb4,
Hrh1, Plxna4, Rassf8, Runx1, Pde4d, Itgb6, Chst15, Ankrd50, Bmpr2, Fkbp5, Tmem138, Zc3h12b, Arhgef18, Pdgfc, Snap23, Cux1, Rdh10, Xbp1, Kctd11, Fancc, Itga2, Sh3bp2, Cimap1c, Gxylt2, Hsd3b7,
Gjb3, Acvr1, Sh3bgrl2, Whrn, Samd4, Rasl12, Rnf19b, Pcolce2, Crocc2, Olr1, Rab38, Dipk1a, Capn2, Spsb1, Cep170, Dlgap4, Ccny, Blcap, Smad7, Schip1, Galnt1, Myzap, Sgk1, Gm11149, Trbc1,
Ano1, Htra4, Plekhg3, Ak1, Fgfrl1, Nin, Igf1r, Acsl3, Rab11fip5, Ldlrad4, Ube2f, Cttnbp2nl, Jam2, Chd7, Denr, Ddi2, Ski, Fermt1, Jag1, Add2, Sppl3, Creb3l2, Slco3a1, Smurf2, Fbln2,
Sh3glb1, Mfhas1, Sertad4, Cfap43, Cxxc5, Clic4, Klf7, Iqgap1, Itpkb, Nuak1, Ppp1r13l, Ric1, Nav2, 1700034J05Rik, Lrrk2, Bnc1, Pim1, Itgav, Ccdc25, Mab21l4, Zfp36l2, Parvb, 4930486L24Rik, Amigo1, Ext1,
Ap2a2, St3gal2, Slc6a8, Wnt7b, Slc7a6, Atp6v1g1, Zbtb38, Pxdc1, Serpine1, Fndc3b, Heca, Pdzd8, Aff4, Pmepa1, Cish, Las1l, Lrrfip1, Snai1, Gadd45a, Gm17409, Adamts7, Lpcat4, Pdgfb, Thoc6, D630003M21Rik,
Pxdn, Ehbp1l1, Dhx32, Camk1g, Ankrd54, Sox11, Mapk6, Atxn1, Rep15, Fam167a, Lmcd1, Coq10b, Cdh6, Sash1, Elk3, Inava, Qki, Plekho1, Psapl1, Col27a1, Atp10a, Chchd2l2, Lims2, Zfp106, Dyrk3,
Pfkfb3, Ctla2b, Zeb2, Egfr, Endod1, Ppfibp1, Itgb5, Lad1, Polr1g, Map4k4, Marchf4, Dzip1l, Pdlim7, St6galnac4, Tenm4, Foxf2, Septin9, Plin2, Pcdh1, Arhgef5, Trim33, Luzp1, Enc1, Arid5a, Col5a1

Down-regulated or lower (250):
2900026A02Rik, Aacs, Abca2, Abcc10, Abra, Acss2, Adamts15, Adgrd2-ps, Agap2, Ajm1, Akap17b, Alkbh7, Amdhd2, Anxa11, Ap1ar, Hap1, Asb13, Aspa, Atf6b, Atxn7, Bbc3, Bbof1, BC029214, Bcl2l1, Bcl9l,
C130032M10Rik, C8a, Cacna1a, Cacnb1, Calr3, Cbx4, Cbx7, Ccdc126, Ccdc152, Ccl20, Cdk6, Cgn, Chka, Cmah, Cobl, Cpeb4, Crb3, Cry2, Ctdsp1, Cxcl5, Cyp3a13, Dbp, Ddb2, Ddit3, Depp1,
Dglucy, Dlk2, Dnajb3, Dolpp1, Dynlt4, E2f2, Egln3, Eml4, Epb41l5, Epha7, Ephb3, Ephb4, Etl4, Exph5, Fam107b, Fam234b, Fam241a, Fam53b, Fas, Fcho1, Flcn, Flrt1, Fmnl1, Fn3k, Foxa2,
Gale, Gca, Gdf15, Gfpt1, Gm13198, Gm15368, Gm15369, Gm15370, Gm15371, Gm15372, Gm15374, Gm15376, Gm15828, Gm18353, Gm20949, Gm3052, Gm3103, Gm44245, Gm45226, Golt1a, Gpr155, Grb14, Grb7, Grtp1, H2ac10,
H2bc24, H3c13, Hcn3, Hkdc1, Hlx, Hnf1a, Icam5, Id2, Il17rc, Inpp5j, Ints6l, Ipo13, Izumo4, Jade1, Jade2, Kcnh7, Klf3, Lefty1, Lipe, Llgl2, Lpar2, Lrrc56, Lypd6, Lysmd2, Mab21l3,
Map3k1, Map4k1, Mapk1ip1, Marcksl1-ps4, Mblac2, Mcc, Mgat3, Misp3, Mllt3, Mmab, Mpp2, Mro, Mrpl50, Mt2, Mtss1, Mx2, Nadk2, Nampt, Nceh1, Neu1, Neu2, Neurl1b, Nfe2l2, Nid2, Nkd2,
Nr3c2, Nr5a1, Nsmaf, Nudt4, Id3, Osgin1, Oxr1, Pabir2, Pax2, Pax8, Pbx4, Pdk2, Pdxk, Peli1, Per3, Pex5, Pgap1, Pgap4, Pias3, Pik3c2b, Pim3, Pla2g3, Plcxd2, Plk3, Plscr4,
Pml, Pnkd, Ppargc1a, Ppp1r13b, Ppp1r3c, Proser2, Prrg1, Ptgds, Pyurf, Rab3a, Rab6b, Ranbp3l, Rasgef1a, Rassf6, Rassf7, Rbm47, Rere, Rfx2, Rnd3, Rnft2, Rorc, Rubcnl, Rundc3a, Rusc1, Scarf1,
Sema4a, Sema6b, Sesn2, Shroom2, Slc16a10, Slc25a23, Slc25a30, Slc25a35, Slc26a11, Slc26a2, Slc6a9, Slco4a1, Snx8, Sorbs1, Spry1, Ston2, Sv2a, Svip, Syn3, Syne3, Taf9b, Tap1, Tbcel, Tcea3, Tdrkh,
Them6, Thra, Ticam1, Tjap1, Tjp3, Tm7sf2, Tmem25, Tmem51, Tmprss2, Tns2, Tob1, Tom1l2, Tox, Trim46, Trim71, Trpv3, Tsc22d2, Tspan5, Uqcc6, Vamp2, Wdr49, Wnk4, Zfp189, Zfp395, Zfp667
